SUSD4
Homo sapiens, Harmonizome dataset LINCS L1000 CMAP CRISPR Knockout Consensus Signatures

sushi domain containing 4.  (NCBI Entrez Gene Database, 55061)

Link: https://ncbi.nlm.nih.gov/gene/55061
Set type: gene perturbation
Association: gene-gene associations by differential expression of gene A following perturbation of gene B
Measurement: gene expression by L1000 assay

Increased expression (250):
USP7, EIF1AY, KDM5D, IFITM1, ID1, SIRT3, GNAS, GGH, ID3, EPHB2, FOXF1, ACSL5, SELENOP, PRDX2, NUCKS1, ADH1B, OLFM1, RPS4Y1, ANXA6, SFTPD, CLCA1, PER3, IFI44L, SPARCL1, MECOM,
ANO10, ESD, FABP1, ATP10B, CD99, PDIA3, SYNGR3, BST2, GSTT1, NFATC3, ATP8A1, ATRAID, ITM2A, UGT2B17, CEACAM6, LANCL1, CACNA2D2, IFITM3, MAP2K6, THYN1, CD52, RPA3, SLC37A4, TFF3, DDX3Y,
CST3, CDCA4, AGR2, ID2, A2M, MFAP4, MYH11, SFTPC, HNRNPA3, SFTPA2, PCYOX1, ENC1, ADH5, RCN2, FOXA2, PLN, DMBT1, OAS1, ARID4A, COX7B, C7, FUT8, ACOT7, PRDX4, ACTB,
LGR5, RNASE1, FXYD6, PLAT, DMAC2L, NR1D2, TSPAN8, GPR171, MGP, BARD1, CNTNAP2, CH25H, ARG1, ANOS1, TMEM50B, ADH1C, RPS5, HPRT1, COLEC12, CCNA2, EXPH5, DEFA6, NDUFB1, LRRC17, MRPL20,
ACP6, LSM5, PTPN22, HOPX, ACTA2, RNASEH2A, CD2, CPA3, PTK2, NMU, EPAS1, MRPL23, HSDL2, IFRD2, CEBPA, ALG8, CCL4, COX7A2, MAGT1, RPN2, SPIN1, CAPZB, TMEM14B, PDE3B, CCNG1,
LTA4H, AP1S2, SRSF6, TIMM8B, ASH2L, CDC42, CPVL, ERH, TPX2, IARS2, PRKCB, CD8A, REG3A, KRT1, POLR2L, KPNA3, ELAVL1, TFPI, LTBP1, PGC, NDUFA3, GPC3, PRKDC, PIGP, SLC26A3,
PIGC, ECI2, GALNT6, ASF1A, PPA2, VWF, DEFA5, CHPT1, CCR5, RAD23B, IQGAP2, SELENBP1, FERMT1, GANAB, CDKN3, GEMIN2, IFITM2, ATP5IF1, RPL36, DLGAP5, SUCLG2, GNAO1, TSPAN31, POLE2, PRMT1,
DDHD2, DCXR, CD48, B3GNT1, GPR35, GALNT12, NDRG3, LAPTM4B, APOA1, RPL26L1, LMO3, TIA1, COPS4, EFNB2, UBE2E3, TRMT5, PLPBP, PTMA, EXOC5, ODAM, FUS, MRPL19, SST, ATP1A1, GNPAT,
SKP1, RGS1, NDUFA10, NSL1, SLC30A9, ARHGEF12, NUDT21, SDHD, MFF, ADCY3, RNF167, MANF, IL27RA, SRP9, GLO1, KIFAP3, FRZB, BAG2, PTGDS, SCGB1A1, RHOA, AK4, LGALS13, JCHAIN, GIMAP6,
HLA-DQA1, NUDT6, UQCRC2, UBE2C, ALDH6A1, CCNF, IFI30, DHRS11, NKX2-1, SLC16A1, ADI1, ITGA6, SLC25A15, YWHAB, PAK1, CHIT1, LMAN1, DET1, ADK, CD302, PLA2G2A, AURKA, AURKB, GZMA, H1-0

Decreased expression (250):
HSPA1A CRYAB TACSTD2 KRT7 SGK1 KRT14 TPD52L1 PROM1 RND3 MAP7 PLK2 PFKFB3 GADD45A CTBP2 CSTA GPNMB KCNJ16 IPO13 SERPINB2 XIC ARHGAP29 CXCL5 S100A8 GRB7 SPOCK1
PLAAT3 VNN1 TGFA TIMM22 SCGB1D2 MT1X ADM FNDC3B PDZK1IP1 PERP KRT19 TFPI2 KLK10 KRT23 NRCAM HDAC9 AQP3 P3H2 HSPA6 VTCN1 NDRG1 ANXA1 TNFSF10 BICC1 TRIM29
CTSD GABRP MGLL MSMB NXN PTHLH AKR1B1 TUFT1 PLXNB2 APOD PPP1R15A AZGP1 KRT13 DAB2 DDX21 CSRP2 SIRPA ZYX ALDH8A1 RAP1GAP2 DEPTOR SCPEP1 PLAAT4 KAZN KIAA0930
ADAMTS5 SLC31A2 SCGB2A1 PXDC1 IER5 RTN2 VCAM1 NPAS2 SCGB2A2 MT1G KRT6A VLDLR MTCL1 NOTCH2NLA MITF MEIS2 S100A9 PLEKHM1 CD44 ARMCX1 DDX3X PPP1R3C NT5E SPON2 OSBPL10
MT1F GOLGA8A KRT15 VEGFA ASRGL1 HTRA1 PXDN HIP1R MMP7 RBPMS KLHL24 PIK3CA SLC38A1 DPP4 SPRR3 NID2 RAI14 GALNT14 RABEP2 SNCA SCN3A PAPSS2 VAV3 BASP1 BHLHE41
PRAME RRAGC ADAMTS1 EFNA1 CITED2 HOMER3 CDH16 KRT17 GRN CDKN1A RRAGD DNAJC6 RAB29 CCNG2 STS SLC2A6 PLIN2 FXYD2 GLRX UBA1 FADS3 KLK5 DUSP5 MYOF HECA
IRS2 KRT5 CA12 GJA1 MAP7D1 SOD2 AGTR1 EIF6 GAS1 QPCT CYBA AKAP12 MT1H CXCL1 ZBED2 GLOD4 SLC3A1 IL6R PLXND1 TES MAFF RBM47 CCN3 JUP CLDN10
BTF3P11 USP3 PTPRE LCN2 MFSD1 CALB1 WWC1 PHLDA2 SAT1 APOL1 CARMIL1 TCIRG1 RABGGTB YBX3 GNG12 MFAP5 CHST15 SMC1A GNL2 AMIGO2 ABLIM1 HABP2 EHD3 PTK2B HOXC6
EIF5A YWHAE GPRC5A KANK1 TMEM45A SORBS2 TBC1D8 GPRC5B BTG1 GUCY2C FAM13B FARP1 AMOTL2 KLF6 FJX1 GLA PSCA SAMD4A BBOX1 CA2 BIK LAMB1 TSPAN12 CASP10 CDH6
CRABP2 PLOD2 SIK1 FST PEG10 CARD10 FHL2 LTF GULP1 ENPEP HSPB1 ROPN1B NRXN2 LUM PPP1R1A KRT6B MCM2 DMPK CYP21A2 FMO1 MAGEA3 SPINT1 CAV2 MVP CCND3
